Gene list: LJP006 HS578T 3H-mitoxantrone-3.33
Species: Homo sapiens
Database: Enrichr library LINCS L1000 Chem Pert
Set type: genes differentially expressed after treatment with a drug or compound
Resource: https://clue.io/

Up-regulated or higher (52):
CTSH PLS3 SEMA3C COL4A5 CYBB GPER1 P4HA1 IL18 CSTA TTN ACTA1 SLC1A3 AGL CLDN18 SFTPB CRLF1 KCNJ15 CXCL13 TPGS2 EFEMP1 CHI3L1 EGFL6 TNNC2 BLNK PKIA
SCEL CPM LAMP3 DST SCARB2 PAPSS1 FAS CADM1 CAPG TNNC1 TNNI2 CFB SELENBP1 ADK FBLN1 HCAR3 CAV2 BCAM HOPX NMU TMEM45A SELENOP PSMD10 MYL1 CHI3L2
VAMP7 BCAT1

Down-regulated or lower (92):
- THBS1 (thrombospondin 1)
- DDIT4 (DNA damage inducible transcript 4)
- MAT2A (methionine adenosyltransferase 2A)
- ARID5B (AT-rich interaction domain 5B)
- RGS4 (regulator of G protein signaling 4)
- GADD45B (growth arrest and DNA damage inducible beta)
- JMJD6 (jumonji domain containing 6, arginine demethylase and lysine hydroxylase)
- MRPS30 (mitochondrial ribosomal protein S30)
- STC2 (stanniocalcin 2)
- ARL4C (ARF like GTPase 4C)
- KCNE4 (potassium voltage-gated channel subfamily E regulatory subunit 4)
- ZNF331 (zinc finger protein 331)
- KLF10 (KLF transcription factor 10)
- CCNE2 (cyclin E2)
- DUSP5 (dual specificity phosphatase 5)
- AZGP1 (alpha-2-glycoprotein 1, zinc-binding)
- KLF2 (KLF transcription factor 2)
- FASTKD5 (FASTK mitochondrial RNA regulator 5)
- MKNK2 (MAPK interacting serine/threonine kinase 2)
- MAFF (MAF bZIP transcription factor F)
- CCN2 (cellular communication network factor 2)
- TM4SF1 (transmembrane 4 L six family member 1)
- FOXG1 (forkhead box G1)
- TFAP2A (transcription factor AP-2 alpha)
- CCNA2 (cyclin A2)
- TIPARP (TCDD inducible poly(ADP-ribose) polymerase)
- BEX1 (brain expressed X-linked 1)
- AKAP12 (A-kinase anchoring protein 12)
- CEMIP2 (cell migration inducing hyaluronidase 2)
- MTF2 (metal response element binding transcription factor 2)
- IER3 (immediate early response 3)
- PHLDA1 (pleckstrin homology like domain family A member 1)
- ZFP36L1 (ZFP36 like 1 zinc finger CCCH-type)
- ZFAND5 (zinc finger AN1-type containing 5)
- SLC35D1 (solute carrier family 35 member D1)
- DLC1 (DLC1 Rho GTPase activating protein)
- F2RL1 (F2R like trypsin receptor 1)
- SPRY2 (sprouty RTK signaling antagonist 2)
- TCIM (transcriptional and immune response regulator)
- TTF1 (transcription termination factor 1)
- NR4A2 (nuclear receptor subfamily 4 group A member 2)
- KLF9 (KLF transcription factor 9)
- IRS2 (insulin receptor substrate 2)
- RPP38 (ribonuclease P/MRP subunit p38)
- TFF1 (trefoil factor 1)
- TNFAIP3 (TNF alpha induced protein 3)
- CCN1 (cellular communication network factor 1)
- EDN1 (endothelin 1)
- PTX3 (pentraxin 3)
- CDKN1B (cyclin dependent kinase inhibitor 1B)
- STC1 (stanniocalcin 1)
- HBEGF (heparin binding EGF like growth factor)
- DNAJB1 (DnaJ heat shock protein family (Hsp40) member B1)
- TSC22D2 (TSC22 domain family member 2)
- XBP1 (X-box binding protein 1)
- NR4A3 (nuclear receptor subfamily 4 group A member 3)
- TGFBR3 (transforming growth factor beta receptor 3)
- SIK1 (salt inducible kinase 1)
- DUSP6 (dual specificity phosphatase 6)
- CDCA4 (cell division cycle associated 4)
- WEE1 (WEE1 G2 checkpoint kinase)
- BTG1 (BTG anti-proliferation factor 1)
- EFNB2 (ephrin B2)
- EIF5 (eukaryotic translation initiation factor 5)
- FOSL1 (FOS like 1, AP-1 transcription factor subunit)
- SLC2A3 (solute carrier family 2 member 3)
- NFKBIA (NFKB inhibitor alpha)
- LDLR (low density lipoprotein receptor)
- MYC (MYC proto-oncogene, bHLH transcription factor)
- CBR3 (carbonyl reductase 3)
- HES1 (hes family bHLH transcription factor 1)
- FZD7 (frizzled class receptor 7)
- SATB2 (SATB homeobox 2)
- MAPKAPK5 (MAPK activated protein kinase 5)
- SPRY4 (sprouty RTK signaling antagonist 4)
- TOB2 (transducer of ERBB2, 2)
- PTPRN2 (protein tyrosine phosphatase receptor type N2)
- ETS2 (ETS proto-oncogene 2, transcription factor)
- SLC20A1 (solute carrier family 20 member 1)
- HOXA5 (homeobox A5)
- NRN1 (neuritin 1)
- SSH1 (slingshot protein phosphatase 1)
- JUNB (JunB proto-oncogene, AP-1 transcription factor subunit)
- MCL1 (MCL1 apoptosis regulator, BCL2 family member)
- ALDOB (aldolase, fructose-bisphosphate B)
- NFIL3 (nuclear factor, interleukin 3 regulated)
- JUN (Jun proto-oncogene, AP-1 transcription factor subunit)
- HJURP (Holliday junction recognition protein)
- EGR3 (early growth response 3)
- MGP (matrix Gla protein)
- NOP56 (NOP56 ribonucleoprotein)
- CCNF (cyclin F)
